Organism: Homo sapiens
Source: Enrichr library Drug Perturbations from GEO
Set type: genes differentially expressed after treatment with a drug or compound
Resource: http://www.ncbi.nlm.nih.gov/geo/

Up-regulated or higher (309):
NFKBIA, FNDC3B, GUSB, ACTB, CTNNB1, S100A11, CREG1, SARAF, CREB3L2, SRP14, BTG1, NAGK, RPS9, RPL39, SLC25A5, CKLF, ARPC3, NBPF10, SAMHD1, ATP6V1B2, SDCBP, FCMR, IFNGR2, ICAM3, ACTR2,
RPLP0, CFL1, CLTC, RAC1, CYBB, SGSH, ATP5PD, ARPC4, MYL12B, MBNL1, DYNLL1, CD300A, CAT, RPL27A, ADPGK, NPC2, PARK7, CCL3, TMEM59, LRPAP1, VAMP8, COX6B1, CAPZB, H2BC12, RPS11,
GLIPR1, PMS2P5, ADGRE3, RPLP0P6, CTSB, B4GALT5, CEBPB, RHOG, AIF1, PRKAR1A, LST1, SELENOT, CEBPD, SLA, ZYX, IFITM3, GSTO1, IFI30, CD36, ATP5MG, NCKAP1L, FCER1G, BCL2A1, EEF1A1P9, LITAF,
GLRX, SORL1, MARCKSL1, NINJ2, TNFRSF1A, PTP4A2, SEC11A, NBPF15, CD63, GPX1, LCP1, RPLP1, FTH1P5, SERPINB1, TPP1, PFN1, CCR1, DAZAP2, TMA7, DHRS3, CXCL8, H3P6, HUWE1, KCTD12, RPS27,
VSIG4, EHD1, UBC, LYN, ACAA1, CTSD, UBB, PSAP, PRR13, CAPZA1, ZDHHC7, NDUFA1, PGAM1, HIF1A, ATP6AP1, SUMO2, UQCR11, FGL2, TRIB1, IER3, HCLS1, LIMS1, TM9SF2, S100A4, SCPEP1,
CSF3R, ASAH1, PTPRE, PRCP, CSF2RB, CPD, RPS27A, CHP1, HLA-C, RAB31, CYBA, CTSC, LAMP1, MYD88, THBS1, ATP6V0D1, CSGALNACT1, ATP6AP2, GABARAP, NCF1C, NOP10, HLA-B, ARPC5, MYH9, POR,
LPXN, ACTR3, FAM117A, SYT2, ADD3, PSME1, B2M, NCF4, MYL6, OXA1L, TMSB10, SAMSN1, VOPP1, PLA2G7, FTL, PFDN5, SH3BGRL, EEF1A1, PKM, HMGN1, EIF4A2, CSNK2B, ATP6V0E1, FTH1, ACTG1,
NDUFB5, GRN, LAPTM5, CCL4, SLC2A5, ITGB7, NDUFB1, PLEK, BTG2, OPHN1, RAP1A, CD38, ADAR, TOMM7, CORO1A, RPS19, EIF1B, ATP5F1E, TMSB4X, ANXA5, ARL6IP5, GPSM3, PTPRC, TIMP1, RNASET2,
CADM1, ARPC1B, TRAPPC8, SLC7A7, PYCARD, TCIRG1, DBI, LSP1, NCF1, HIGD2A, TBXAS1, TYROBP, COXFA4, SNX3, LRP10, LGALS3, GTF2IP1, FUCA1, ANXA6, FMR1, RAB20, PMAIP1, TAF10, CMTM6, HPD,
CD81, OAZ1, CCND3, CSTB, OSBPL8, EVI2A, TMEM11, HK1, CAPNS1, EVI2B, TPT1, CD1D, ALOX5, ASRGL1, CD53, HSD17B4, RHOA, ID2B, TXNIP, WAS, PLEKHO2, LBR, H3-3B, CTSA, PGD,
ATP6V0C, ARRB2, RAC2, TMBIM6, MYO1F, M6PR, SSR2, CALM2, CCL2, CFP, LASP1, ITGB2, HCK, CCL24, UQCRB, HP, PLEKHO1, LEPROT, NOTCH2NLA, PTPN6, RPL22, CAP1, APLP2, MSRB1, RAB5IF,
DUSP6, COTL1, DOK2, CLIC1, RGS2, RPL15, NCF2, ARPC2, ARHGDIB, ADGRE1, C6orf62, VASP, UFC1, RPS24, CCR3, THEMIS2, G0S2, GMFG, GNAS, ALOX5AP, RASAL1, ITM2B, LGALS1, SAT1, TMEM123,
TOMM6, SH3BGRL3, RPL41, CLEC7A, PALLD, GM2A, CDC42SE1, CST3, CAPG

Down-regulated or lower (291):
RPS6, MIR1244-3, RPS3A, CANX, GMPS, ENO1, RPS8, IARS1, CNBP, MIF, TYMS, ATIC, TFRC, BASP1, IER2, LYZ, GGCT, CHCHD3, EIF3E, BLOC1S5, RPL13AP6, NOP53, RPL8, S100A8, IFRD2,
RNH1, HNRNPA3, GPI, PKD1P1, LRPPRC, SOD1, XPOT, CCT4, TMEM97, ORM1, APEX1, RPL13A, PTMAP5, TCP1, SRPRB, CCT5, DDX1, RPL35A, RRM2, PRDX1, DUT, RBBP8, RPL11, INTS13, PPIA,
DARS1, BZW2, MLH1, MS4A3, RPS14P3, BTF3, KIAA0930, SNRPF, RAN, VDAC2, CST7, TUBA1C, SLC38A1, STRAP, ATF4, HSP90AB1, RPL26, EIF1, RPL35, RPS23, UBE2S, EPRS1, NME1, LDHA, RANBP1,
H2AZ1, HPRT1, MRPL3, AARS1, C1QBP, PRMT1, ASNS, LRRC59, RPL3, SRSF2, RPS4X, S100A9, SNRPB, SLC38A2, EIF4EBP1, PNP, NDUFS6, RPL7A, NPM1, PTMA, FBL, EIF3H, MCM2, ERH, ATF5,
PCNA, RPL24, NHP2, HDHD5, RACK1, PSMG1, RPS18, RPS5, BEX1, CLNS1A, CAPRIN1, EIF3M, RNASE2, PCLAF, CCT7, ILF2, ODC1, RUVBL2, CHCHD2, CCT3, RPL27, PEBP1, TARS1, RPS3, SNU13,
HSPD1, RPS17, RPS25, RPS13, HSP90AA1, PSAT1, PLP2, CCT2, DDX21, TUFM, RPS29, TSPO, TRIB3, GLUL, ASS1, YARS1, PTTG1, P4HB, RPS16, TOMM20, RPL21, CKS2, PDIA6, HNRNPAB, DKC1,
ATP5F1B, RPS7, SLC7A5, RPL14, PHGDH, MYC, RPL32, HMGB2, RPL30, TIMM13, SNRPD1, RSL24D1, SARS1, SET, TUBA1B, CYCS, FABP5, RPL17, ATP1B3, RPL5, LONP1, HNRNPA2B1, SRGN, RPL36, SEH1L,
ATP5PB, GAPDH, TRAP1, RPL29, RPL10A, MT2A, KARS1, TMEM258, NARS1, SUPT16H, YBX3, RPN1, RPS15, RPL7, S100P, RPL12, NME1-NME2, RPLP2, EIF3D, RPL18, GARS1, MCM3, PABPC1, U2AF1, PAICS,
UBA2, EEF1B2, NPIPA1, CENPU, SERBP1, RPS20, CEBPA, SNRPD3, RPL36A, PSMG2, PRPF19, MT1X, PTPRO, PHB2, SHMT2, LPL, PPA1, NOP56, PTDSS1, SNRPE, RPL13, GYPC, AHCY, WDR12, PRMT5,
PUM3, NOLC1, MT1E, HNRNPR, MTHFD2, RPS21, TRIM28, PA2G4, ADSL, IMPDH2, CKS1B, MCM6, SNRPG, HMGB1, AK2, SRM, DNMT1, ANP32B, RPS15A, PFDN2, TCEA1, MCM7, DTL, TUBB, OLA1,
RPL9, METTL9, PPIB, RPL38, GTF3A, RPL18AP3, PTGES3, DDIT4, NAT10, EEF1G, NDUFAB1, RPL34, SNRPD2, CYC1, GNL3, MYB, CCNB1IP1, SNHG32, NAE1, NUCLEOLIN, CTCFL, RPS28, IRAK1, YBX1, HSPE1,
RPL4, RPL23, XRCC6, MAD2L1, CXCR4, EIF3CL, PTBP1, EEF2, LDHB, GCSHP5, FADS1, CDK4, DDX39A, MPO, EIF3B, NUCB2

Set: Promyelocytic leukemia DB00755 human GSE5007 sample 2461
Study: GSE5007
